Gene set: AE-36-JB67_0.01uM
Species: Homo sapiens
Database: Harmonizome dataset NIBR DRUG-seq U2OS MoA Box Gene Expression Profiles
Description: Dose=0.01uM, protein kinase inhibitor H89, Voltage-Gated K(V) Channel Blockers;Protein Kinase B (PKB/Akt) Inhibitors;cAMP-Dependent Protein Kinase (PKA) Inhibitors targeting PRKACA, PRKACB, PRKACG (Novartis, 449241)
Link: https://pubchem.ncbi.nlm.nih.gov/compound/449241
Set type: drug perturbation
Association: gene-drug perturbation associations by differential expression of gene following drug perturbation
Measurement: gene expression by RNA-seq

Increased expression (1):
RPL11

Decreased expression (10):
ADGRE5, LMAN2, AAMP, RCCD1, SLC52A2, FAM91A1, CAMK2N2, TMED9, MRPL12, SLC25A44
